Organism: Homo sapiens
Source: Harmonizome dataset CM4AI KOLF21J CRISPRi Gene Perturbation Atlas
Set type: gene perturbation
Association: gene-gene perturbation associations by differential expression of gene A following perturbation of gene B
Measurement: gene expression by RNA-seq

Increased expression (887):
NHSL2, REV1, CLSPN, TANGO6, ZNF518A, SLC27A4, TBCD, PPCDC, TNFRSF10B, DDAH1, CCSER2, ADD2, LRRC37B, FAM177A1, UPF3A, MRFAP1L1, IQSEC1, ZNF33B, TOP2A, SFT2D1, ZNF445, MED24, ZNF568, KDM6A, ZPR1,
DDX19A, PHF10, GTF2F2, KCNQ2, BID, PRDM2, GOT1, BCAR3, GTF2H2, NUBP1, APOBEC3C, EZH1, GOLPH3L, MTMR1, PTDSS1, C1orf52, BCL2L1, HIVEP1, JUND, GEMIN2, NAA25, DCAF16, PPIL1, PSMC1, NUP210,
GNB5, NOP14, PDLIM5, SEMA3A, MPV17L, LONP1, PDZRN3, ZNF85, PRKAR1A, ATG12, EYA3, HGS, ABHD12B, MICU3, PDRG1, MAP7D3, KIAA1958, BET1, TPX2, EXOSC10, ZNF346, ZNF385C, SGO2, CHDH, SCAF1,
TMEM63A, ZNF670, FBXW8, RELCH, PPP1R15B, DNAJC5, SRSF6, RAB21, TUT7, HERPUD2, TIMMDC1, ELP1, CCDC171, ASS1, CDK18, GET1, LUZP1, GXYLT2, CARD8, SEC13, PLP2, KDM5C, STEEP1, PLEKHG3, PREPL,
SVBP, BICRAL, CEP15, MIA3, AKAP9, GNAL, BRK1, ATP2A2, WDHD1, SLC29A1, DIS3, CREB3L2, RASA1, C8orf33, FNBP4, SMARCAD1, RNF10, TAF11, MRPL27, IPO5, CBL, PRKG1, AKT3, ITPR2, NCAPD2,
EIF3H, MAT2B, NDUFA10, CES2, SLC16A12, IKBKE, HAAO, TANC1, KREMEN2, MLXIP, TAOK2, DNAJC7, PPARD, RAB9A, DIXDC1, EXO1, NVL, LURAP1, GGCX, BAHD1, ZCCHC8, ABCC4, ZNF740, RBM15, C6orf62,
SOX3, SOX7, PRTFDC1, SENP1, RCOR3, TMEM147, MAPRE1, AKAP8, SEMA6C, INPPL1, NSMAF, AKAP7, SRC, SACK1E, NAB2, SRSF9, CADPS, C1orf50, RPL41, SLC5A4, ZFYVE9, PCOLCE2, BLOC1S4, CLCC1, PLXNB2,
PIBF1, MID1, FBXO7, ZNF235, ZNF239, FBLN2, RFTN1, COL26A1, CC2D2A, ARHGAP11A, PSENEN, EML4, SLC30A1, MED17, ORAI1, SNX7, LBH, MAN1B1, TNIP2, WNK2, MYD88, EIF6, STRADA, ARRDC1, MYRFL,
G6PD, DCP1A, GLIS3, CSNK1D, TIMM9, ZNF354A, TJP3, RHPN2, CANT1, DCTD, CA7, EPS8, BSG, SENP2, CTNNAL1, WDR54, PER3, TDRKH, FAM229B, ZNF713, DHX57, WFS1, ZDHHC8, ZNF888, IRAK2,
MAP7D2, C17orf58, ABHD16A, HYAL2, UPB1, RPAP3, TMTC4, CPNE3, PPARGC1B, EPS8L2, UQCRFS1, C4orf46, CD164, PDIA5, SYDE1, SCOC, ZNF668, TRPC3, SLC15A3, DCUN1D5, DCUN1D2, LRCH2, ABCF2, BMP8A, VEZF1,
CYP2U1, HNRNPA1L2, ARMC1, IL17RC, HADHB, ALS2, MYBPC2, NHEJ1, DSTYK, KATNAL1, RALB, SHC2, ATPAF1, ERMP1, AP1M2, HEXIM1, HPS4, NOC3L, JADE3, CNIH2, HUS1, ST7L, ZMYM3, COMMD2, TFF3,
ATG7, USP40, WDR62, BCAM, DUSP9, OPRM1, PRRC1, CLDN12, CC2D1A, ADGRG6, SPRY3, SEMA4D, SEMA4C, RBL1, DUSP3, DUSP4, ZSCAN32, PAPOLG, PARVG, MRPS33, VPS33A, CDKL5, COASY, ANKRD13D, LTV1,
SMC3, POP4, POP5, ZNF681, WDSUB1, ALDH9A1, NDC80, EEF2KMT, RANGRF, ARMC2, RAB38, THBS3, L3MBTL4, KAT6A, GNB1L, PAFAH2, CCND2, ZNF689, VCF2, C1QTNF12, SMIM29, PLPPR3, ACTMAP, PCNX4, BBOF1,
MARCHF2, ATP5MC1, SPRING1, STIMATE, AOPEP, TMEM266, TENT5B, RMP64, DRC9, TMSB15C, MTLN, H3C2, H3C11, SHOC1, ACP4, ELAPOR2, SANBR, HROB, TEPSIN, PRXL2C, NAXE, NCBP3, POLR1G, RIDA, TASOR,
COQ8B, PYM1, ZNF79, ALDOC, STAT1, LINGO1, MCRIP1, MMP24OS, GAREM1, ENTR1, MRM2, DIPK1B, MYORG, PPP4R3A, PNMA8A, MCUB, METTL26, SELENOO, POLR1F, MDC1, PLEKHA6, MRPL9, CUL5, GAS7, RAB11FIP4,
COL1A1, LRP12, INO80E, KIN, GIN1, TRIT1, FIG4, RTKN, DEDD2, DMC1, SNRK, CDK7, DEPDC1, SNAP47, MTMR3, MEX3C, TMEM11, CYP3A7, TMCO1, TVP23C, SLC25A16, LTBP4, ARFGAP1, NFIL3, ZNF594,
KLF16, SPDYE1, PPP1R15A, RPL36A, FRMD6, SSC4D, RNPEPL1, ZNF91, ACTL8, SLC4A10, EIF4A3, WDR37, BRCC3, TINF2, PTPRS, RRAGC, PEX6, TMEM98, ASPHD2, GTF3C2, AP1B1, KBTBD11, METTL4, NUCB2, NUCB1,
CREBRF, VSIG10, ADI1, SCART1, ST3GAL4, CEP57L1, PPOX, SYCE1L, SH2B1, HIVEP2, ARHGAP17, METTL3, MPDZ, CCDC102B, NPIPB4, PHTF2, RAI14, MOCOS, PACSIN1, MUC3A, VWCE, RING1, PIK3CB, GSTK1, CNOT8,
RNF24, ZNF254, PCBP1, CHTOP, PRRT2, RANBP6, MIF, FANCF, MYH11, POGLUT1, SLC12A2, SLC12A8, ID3, ID2, ID4, ZFP1, TAGLN2, PSME1, GABARAPL1, NELFCD, PIWIL2, ZIK1, CCDC127, IL27RA, CYTL1,
LHFPL4, CTBP2, PTRH1, HNRNPU, OXA1L, ERCC1, CKS2, CBX7, PROSER2, ATP6V1E1, CCDC24, GTF3C6, TP53I13, MTIF3, MKRN2, WDR43, ENOX2, OLFML3, TMEM68, CDK11A, POLR3F, XAB2, SDF2L1, SPINK8, EMP2,
CHMP1A, ZCCHC14, POLN, DNPEP, RNF123, SNCG, ZFP90, GPS1, ZNF33A, ZNF592, CDCA3, SCARF1, CCDC77, FADD, COQ4, TMEM130, CCDC186, ZNF425, CTCF, C15orf61, ZNF141, PINX1, EFHD2, ALKBH8, FOXM1,
RIMS4, GNA13, GABRB1, POLE3, RARG, RBFOX3, EDA2R, SRCAP, CST6, DHRS4L2, YEATS2, ADCY7, PREX1, STON2, PLAU, ZNF138, ABCG1, ARHGAP25, ARHGAP26, NSUN2, SECISBP2L, YDJC, TCEA2, ZC3H18, PLAA,
COPS7A, PLXNC1, HSPA1A, GCH1, MTFR1, UBE3B, DGCR2, RAB22A, TPGS1, C3orf18, CCAR1, PRKD2, TTI1, ESYT1, UHRF1, HEATR5A, HSD17B11, STK11, DAPK3, KLHL3, KLHL2, GRK6, PHYHIP, LZTR1, PRSS8,
TMEM67, PPHLN1, SSX2IP, HLA-F, SLC7A6, CPLX2, ASXL2, ASXL1, KLHDC4, EXD2, EXD3, CYFIP2, OPTN, RIPK1, ZNF416, TMEM256, TRIM4, DHX40, APEH, ZFP41, ACTR3B, MARK3, DHRS12, PC, EAF1,
TSPAN15, ADCY3, ARHGAP44, GGA1, KDM1B, SGSM3, SEC61A1, EBP, PDK1, B3GAT3, CPEB1, SLC36A1, SLC36A4, IFT81, IFT88, IFT56, SAMD4A, MPHOSPH6, PPP1R13B, DYNC1I1, EPB41L2, SDR42E1, NKAIN1, NKAIN2, FBXO11,
TTC27, IGF2R, CHST6, XBP1, IGSF5, BROX, ZC3H12C, COL9A1, RBM22, SMIM18, TSLIG3A, TNFRSF12A, RNF207, NRP2, SLC37A1, USP36, TCTA, CHRNA7, SAMD8, MOB3C, C6orf132, HLA-DOA, LRP4, CTXN1, SNRNP200,
AHI1, HNRNPR, CHCHD7, USP18, SLC38A2, BLOC1S6, PLCD1, COL27A1, NKIRAS1, IFI30, RGS9, RGS3, CALCOCO2, LYPD1, NCOA3, NCOA6, B9D2, USP12, SYNGR2, CRNKL1, VAV2, NFKBIB, IP6K1, ACOT11, PWP1,
UBA5, TRABD2B, PXYLP1, OGDH, TENM1, SDC1, ZNF566, NTMT1, GALK2, MAST2, PRSS23, MAP3K7, PPP4R1, PFKFB2, PVALB, DGKK, TXNDC11, NPL, TENM2, HIRIP3, UPP1, UGGT2, MCMBP, SSH2, ANK3,
EXOC6, EXOC3, EXOC2, DHRS3, MICB, LOXL2, CD109, IGF2BP2, PSEN1, DMWD, JAM3, ARL4C, ARL4D, RPRD2, SLC35E1, CACNG6, POFUT1, SNX19, TRAF2, ZNF488, WDR53, ADAMTS16, MED6, SESN3, SPINT1,
GPD2, CTDSP1, SNX18, NPEPPS, TTLL7, MFAP3L, COQ9, GNAS, FAM216A, ACAT1, PPP1R7, BCAT2, QRSL1, TTC5, CHD7, GDE1, ATMIN, TMEM123, TTLL4, ERLIN2, RTN4R, ATP8B2, SUSD6, SMURF1, NUDT13,
DYNC2H1, SEC24B, SEC24A, CEP126, TAX1BP3, CLEC16A, SURF4, SURF2, INTS4, CHPT1, ZNF264, SPON1, ABCA3, CCNYL1, TMEM39A, PLXNA3, ETV4, PRPS2, NMU, LGALSL, MYO1E, TMC4, GPT2, ATP1A2, FBXL16,
ATP2A3, ATP2A1, ZNF879, STEAP2, PPP6R2, NGDN, FZD4, FAM120A, NAP1L3, TRIM22, GPAM, RUFY2, PRPF3, WDR73, ANGEL2, ARL16, MC5R, RBSN, FAM53C, TRAPPC2B, F13A1, BLVRB, AP1S2, DLG5, CEP70,
IPO7, SLC9B2, TIMP3, AHCY, LSR, PDCD2, HMOX2, APBA2, CABP1, EDNRA, C22orf15, RPA2, MRPL39, CCM2, ICMT, CNTROB, KIAA1549, PTPRZ1, MRPL46, NEK3, ZKSCAN7, ZKSCAN5, IREB2, RORB, C11orf68,
KCNC1, DTWD1, NFS1, FAAH2, CCDC6, ALPK3, SHMT2, DTNBP1, TOMM7, ADRA1D, SYS1, LRIG1, CDC25C, HTR4, CCDC169, MFN2, MFNG, EIF3L, HUNK, PGM1, JMJD1C, CKAP2L, GNB3, EGLN2, NMRK1,
RIOK3, TSC1, MMP17, ANGPTL1, VOPP1, TMX3, ATL1, ERAL1, ZC3H8, PIN1, OXNAD1, FGF12, ZBTB3, AP4E1, HS3ST3B1, ITPKB, VWC2, DCAKD, NDUFAF4, DSEL, RCC1, NPAS1, DISP1, REEP2, COMTD1,
ATP6V0C, SRRM1, TPM1, ANP32A, RANBP17, CTTN, HUWE1, CTNND1, PRR11, MRTFA, TNIK, TXN

Decreased expression (143):
SNX27, DUT, DHFR, WDR70, HSPA8, PCNA, LTBP1, PSMG3, IQGAP2, GTF2IRD1, PSMC4, RPAIN, CMTM7, HPRT1, USP28, MYO1B, APPL1, NBEAL1, LARP1B, BACE2, RNF167, DHX33, CENPU, SNRNP70, CSMD2,
DCTPP1, SS18, MFAP2, ZNF766, PEPD, USP49, SUMO3, PDHB, THYN1, GOT2, CBX2, PALLD, DDX11, SPAG7, RANBP9, SLC12A9, MPHOSPH9, MTMR9, RNMT, PGP, BRD2, NDUFB8, BOLA3, DENND5A, H3-3B,
MARCHF3, PNKD, MRPL33, HDHD5, APH1A, PET100, NRAS, N4BP1, SASH1, SNRPC, CCDC34, NFYC, ORMDL1, IP6K2, C1orf122, EIF3K, MRPS26, PWWP2A, TIMELESS, ARPC3, MRPS5, LAMTOR1, SC5D, DAZAP1, CDC42SE2,
PIP4P2, FAM107B, RFC4, GRIPAP1, SOCS6, KXD1, RMND5A, SARS1, PPM1A, RBM4B, DCAF5, CDK11B, PRKD3, RAB34, BACC1, MARCHF8, TUBA1A, H1-3, ATP5PO, BTBD7, ZNF76, KCNQ3, SEMA4B, COL1A2, UBE2J2,
RYR2, NUP155, KIF5C, SORCS1, SLC9D1, ZNRF3, HEBP2, GBF1, KCTD6, MMADHC, PRDX4, FEM1B, TCEAL2, APEX1, AFTPH, NR2C2, UBE2A, AMD1, ADRM1, MRPL22, TUB, VPS26A, NUDT15, SOX12, DDX42,
BRD4, RNASEH1, CRABP2, TMEM230, ACAA2, CRLF3, PLA2G4C, OPA1, NKTR, LIPA, SAC3D1, PATZ1, PUF60, COL4A1, FASN, UBE2D3, PSMA5, RPL35

Gene list: RPS6
ribosomal protein S6. Ribosomes, the organelles that catalyze protein synthesis, consist of a small 40S subunit and a large 60S subunit. Together these subunits are composed of 4 RNA species and approximately 80 structurally distinct proteins. This gene encodes a cytoplasmic ribosomal protein that is a component of the 40S subunit. The protein belongs to the S6E family of ribosomal proteins. It is the major substrate of protein kinases in the ribosome, with subsets of five C-terminal serine residues phosphorylated by different protein kinases. Phosphorylation is induced by a wide range of stimuli, including growth factors, tumor-promoting agents, and mitogens. Dephosphorylation occurs at growth arrest. The protein may contribute to the control of cell growth and proliferation through the selective translation of particular classes of mRNA. As is typical for genes encoding ribosomal proteins, there are multiple processed pseudogenes of this gene dispersed through the genome. [provided by RefSeq, Jul 2008] (NCBI Entrez Gene Database, 6194)
